Organism: Homo sapiens
Source: Harmonizome dataset NIBR DRUG-seq U2OS MoA Box Gene Expression Profiles
Set type: drug perturbation
Association: gene-drug perturbation associations by differential expression of gene following drug perturbation
Measurement: gene expression by RNA-seq

Increased expression (10):
- LPCAT2 (lysophosphatidylcholine acyltransferase 2)
- FBXW5 (F-box and WD repeat domain containing 5)
- IFI27L2 (interferon alpha inducible protein 27 like 2)
- GNA12 (G protein subunit alpha 12)
- RPL37A (ribosomal protein L37a)
- TNRC18 (trinucleotide repeat containing 18)
- PPDPF (pancreatic progenitor cell differentiation and proliferation factor)
- ANLN (anillin, actin binding protein)
- SALL4 (spalt like transcription factor 4)
- POLR2L (RNA polymerase II, I and III subunit L)

Gene list: CA-57-TC62_0.1uM
Dose=0.1uM, Montelukast, Leukotriene CysLT1 (LTD4) Antagonists targeting GPR17, CYSLTR1 (Novartis, 5281040)
Link: https://pubchem.ncbi.nlm.nih.gov/compound/5281040
